CPC003 VCAP 24H-bml-257-10.0
Homo sapiens, Enrichr library LINCS L1000 Chem Pert

Set type: genes differentially expressed after treatment with a drug or compound
Resource: https://clue.io/

Up-regulated or higher (159):
MPZL1, LILRA5, ASMTL, XK, BTBD7, TMED10, MRM2, ORC1, GABBR2, IFIT2, LGR4, RELB, KIAA0509, P2RY13, TAFAZZIN, GAL, COPZ1, PYCR3, ATP6AP2, MOG, EPS8, AKR1A1, PRKX, NPHS1, IGF1R,
ACAA2, P2RY2, DNMT1, TFEB, NPR1, COLGALT2, PRR14, KLHL9, RRP1B, CPD, CAPRIN1, PPIA, MPP3, KDM4A, RNF167, PSMD10, P2RY14, CCNB2, RBCK1, LAMC3, ITGB1BP1, COPS8, ATG4A, HACL2, CLDN18,
PPP2R5D, CTNNAL1, TJAP1, ARHGAP19, MEAK7, COMMD8, IGFALS, ARHGAP22, LAP3, TIMP3, GFUS, PRR16, BEST2, PRPF18, NPRL3, SOS2, STK17A, ACD, ABCC6, SYNRG, GTPBP8, ABCC5, LAMP2, DBP, TOMM34,
SLC25A4, DEFB1, NUDT9, FNDC3B, IL13RA1, IFT122, OSBPL7, THY1, KCNK15, MSX1, MAMLD1, VAMP1, GNL3L, UGDH, OASL, LIMCH1, TM9SF1, TAPBPL, LGALS8, INF2, ANGEL2, LMO4, APMAP, ASPN, DUSP11,
JMJD7, PATJ, ING1, MAGI1, HOMER2, IFT74, HMGA2, IMPG1, MMP2, TBC1D15, ATG12, CCND2, COPS7B, PPFIBP2, RACGAP1, AKAP13, NRXN2, PTMA, PPP6R1, TGM1, IDH3A, ATN1, AP2B1, ITGB3BP, CYP2C9,
ARHGEF4, MVB12B, PAGR1, HS3ST3A1, COCH, IQCK, TCTN1, IL17RB, POU3F2, ARID4B, IER3, TAX1BP1, NPAS2, CCDC30, IL22RA1, JAG2, H2BC8, ITPR1, IGHM, MDN1, ALPK1, GPR137, SFRP1, RBKS, KAZN,
CCR9, PRAMEF11, KRT31, HADHA, TM6SF1, PPBP, PRKCH, CEP76, CAST

Down-regulated or lower (45):
- PUM2 (pumilio RNA binding family member 2)
- CEP83 (centrosomal protein 83)
- DHRS2 (dehydrogenase/reductase 2)
- ZNF91 (zinc finger protein 91)
- CCND3 (cyclin D3)
- PVRIG (PVR related immunoglobulin domain containing)
- SPP1 (secreted phosphoprotein 1)
- CD55 (CD55 molecule (Cromer blood group))
- EMC7 (ER membrane protein complex subunit 7)
- PRKACA (protein kinase cAMP-activated catalytic subunit alpha)
- B9D2 (B9 domain containing 2)
- ATG3 (autophagy related 3)
- ARHGAP35 (Rho GTPase activating protein 35)
- CLINT1 (clathrin interactor 1)
- DNAJC4 (DnaJ heat shock protein family (Hsp40) member C4)
- DNAH17 (dynein axonemal heavy chain 17)
- ARHGAP33 (Rho GTPase activating protein 33)
- CALM1 (calmodulin 1)
- HCG4B (HLA complex group 4B)
- IGFBP1 (insulin like growth factor binding protein 1)
- ABCF3 (ATP binding cassette subfamily F member 3)
- COL8A1 (collagen type VIII alpha 1 chain)
- FOXG1 (forkhead box G1)
- SGCB (sarcoglycan beta)
- ESS2 (ess-2 spliceosome associated protein)
- AKR1C1 (aldo-keto reductase family 1 member C1)
- CENPS (centromere protein S)
- FAM163A (family with sequence similarity 163 member A)
- DPYD (dihydropyrimidine dehydrogenase)
- CPNE6 (copine 6)
- PLXND1 (plexin D1)
- NTRK2 (neurotrophic receptor tyrosine kinase 2)
- PRB1 (proline rich protein BstNI subfamily 1)
- PLEKHJ1 (pleckstrin homology domain containing J1)
- CELSR3 (cadherin EGF LAG seven-pass G-type receptor 3)
- CD86 (CD86 molecule)
- CD58 (CD58 molecule)
- CXCR3 (C-X-C motif chemokine receptor 3)
- YJU2 (YJU2 splicing factor homolog)
- SMC3 (structural maintenance of chromosomes 3)
- ATF7IP (activating transcription factor 7 interacting protein)
- SLC25A16 (solute carrier family 25 member 16)
- CACNB1 (calcium voltage-gated channel auxiliary subunit beta 1)
- REX1BD (required for excision 1-B domain containing)
- DOK4 (docking protein 4)
